Organism: Homo sapiens
Source: Harmonizome dataset CM4AI KOLF21J CRISPRi Gene Perturbation Atlas
Set type: gene perturbation
Association: gene-gene perturbation associations by differential expression of gene A following perturbation of gene B
Measurement: gene expression by RNA-seq

Increased expression (252):
CORO6, SPMIP11, SLC45A1, ST18, SMTNL1, PPP1R14D, HAPLN2, DUXB, FLI1, COX6A2, PDF, REC114, MAMLD1, MMP12, KIF12, LBP, SLC11A1, RGPD1, ITIH2, OPTC, CDH26, TMPRSS11E, CLIC5, IRF2-DT, SLC10A6,
ANKRD42-DT, RUNDC3A, ERVV-2, HLA-G, PKP1, P2RY2, PDE7B, SLC6A18, PDE6C, TIFAB, FGD2, IGFL3, USP26, KRT28, PDYN, CELF3, PAX8, SIGLEC5, CRH, CPB2, TTLL8, ACVRL1, OCSTAMP, DLL4, SIGLEC1,
S100A1, ATOH1, GMFG, C9orf152, CHCT1, ABCG5, FAM86B2, CIITA, TNFSF10, GPR26, GIMAP4, POSTN, GADL1, DRP2, ATOH7, ARHGDIB, THPO, PCDHGA9, BGN, CLDN14, CAPN9, HTRA4, RD3, TMPRSS6, NEURL3,
PAPOLB, SPATS1, TLE7, TBXT, THSD8, CIMAP1C, H3C14, OR52P1, TEX13D, GSTT4, NFILZ, RNF227, SPATA46, TMEM40, ASB9, MYPN, MAL, BBS5, WNT9B, CHRD, TNFRSF19, TNFRSF14, MAGEB3, ARL5C, GGT5,
FAM178B, CYP3A4, GOLGA7B, C10orf53, XKRX, NDP, LRRC72, OOSP1, ABHD15, MYOG, GZMA, DNASE2B, SLC35D3, MC5R, PM20D1, TGM4, CTAGE1, GOLGA6A, F2RL3, TRAF3IP3, GPRC5A, CDH19, CHRDL2, LPO, ITGA10,
NLRP5, CRYBB3, OXGR1, NUTM2B, PRR15L, TMIGD3, KIF4B, PLA2G4A, HHIPL2, KCNJ15, TMEM132D, CD8A, RSAD2, HBE1, SLC13A2, C2CD4B, PASD1, NOBOX, NMUR2, QRFP, SPTB, GSTT2, GRP, OR4D9, CPLX4,
TSPAN16, CASQ2, CASQ1, CDH17, SPAG6, SIGLEC11, PITX3, C2CD4A, EBI3, DNTT, DMRTB1, CYP4B1, OR1A1, CYP26B1, SFRP4, CATIP, REM2, AMZ1, TMEM14A, CDH12, NPIPB2, PARD3, TBC1D10A, NIFK, ZNF566,
ARTN, CHFR, SREK1, SMKR1, CRAMP1, FAM117A, GTPBP2, SLC6A3, CAPN3, RXFP1, TDRD12, SH2D4B, ADCK5, BST1, TRIM73, RASD1, LOC124902694, NCAN, FAM24B, MBLAC2, CAB39L, ABL2, FAM161A, PPP1R14C, DENND6B,
SPSB4, MEPCE, PPP2R1B, ZNF782, SYBU, CDK13, KIDINS220, PSKH2, TMEM200A, MEF2B, ZNF787, RAB40B, F7, PLAG1, MARCHF3, KIF20A, FADS1, ZNG1C, ZGPAT, ANTXR1, PAGR1, SRP54, ZFYVE21, RBM10, SBK2,
ACO1, CCDC191, LARP7, EIPR1, ZNF555, PGAP4, MYB, KANSL1, MKRN1, IFT172, PSEN1, BCAP29, R3HDM2, PBX1, TMEM59L, EPG5, MED22, BICD2, ITM2A, FAM76B, AGTPBP1, DSE, ITIH4, ASB13, GALNT6,
NRARP, TUBD1

Decreased expression (117):
SEMA7A, BEST2, FBXO48, KCTD11, TOR4A, VAX2, EPHX4, PRSS50, ERVW-1, FRS3, RSPH4A, TCEA3, CD177, PCDHGB2, OTOR, MEOX1, TLR2, TMPRSS7, TMEM176B, TMEM100, SLC16A8, CXCL1, GPAT2, OR52E4, RASD2,
PADI2, HSPA1L, SPACA9, LYL1, GTF2A1L, TPPP2, CLEC4G, TF, ABCB1, CEL, CXCR2, CCN3, MORN5, GOT1, SQSTM1, DIPK1B, CIAO2A, SPTLC3, MZT2B, PRRG2, AZI2, MESP2, FAM133A, MAP6D1, COG3,
DENND3, GTPBP3, CORO7, VMAC, NRG2, KCNS3, CRTC3, EDEM2, TAPBPL, OAZ3, MEIOB, TMEM213, CTU2, CCDC57, LRRC28, BMI1, STK32C, SPRING1, PIERCE2, FLT3LG, PSMC5, ASB2, SPDYE17, QTRT1, SLC35F4,
TFAP2E, TMEM81, VAT1, HEATR1, RAN, PSMG3, DUSP6, PTPRN, ALDH1A3, ZDHHC21, UBA6, TPTE2, TRIM54, MUC4, ZNF518B, DDX11, CLN3, MLIP, TEKT3, ABHD10, TMEM126B, MRPS14, KARS1, DHPS, ZNF710,
NDUFAF1, VPS72, SCGB3A2, TEDC2, PNN, TBC1D15, GPR171, FPGT, TRIP12, WDR46, BCAT1, PREX2, ABAT, TTC8, LRP11, CLPP, NAGS

Gene set: SMPD4
sphingomyelin phosphodiesterase 4, neutral membrane (neutral sphingomyelinase-3). Sphingomyelinases (EC 3.1.4.12), such as SMPD4, catalyze the hydrolysis of membrane sphingomyelin to form phosphorylcholine and ceramide (Krut et al., 2006 [PubMed 16517606]).[supplied by OMIM, Mar 2008] (NCBI Entrez Gene Database, 55627)
